Organism: Homo sapiens
Source: Harmonizome dataset Tahoe Therapeutics Tahoe 100M Perturbation Atlas
Set type: drug perturbation
Association: gene-drug perturbation associations by differential expression of gene following drug perturbation
Measurement: gene expression by RNA-seq

Increased expression (100):
AKAP12, BAIAP2L1, UBC, POTEF, APLP2, FLNB, PSD3, GAPDH, EFNA5, VIM, NDRG1, SLC38A2, S100A10, ATP2B4, ITGA6, LDHA, ZSWIM6, PABPC1, HSP90B1, LRRFIP1, AKAP13, EZR, HSP90AB1, UBA6, DSPP,
ERBIN, MCL1, LAMA4, TPM3, VCL, PTMA, ASPH, RCOR1, ARHGAP42, KTN1, ZFP36L1, EGFR, PPP1R15A, HERC4, TRIO, MPRIP, RASAL2, BNIP3L, FAM107B, EGR1, PKM, GBE1, S100A11, UACA, PERP,
GPRC5A, DIAPH1, ARL6IP1, FNDC3B, B2M, EMP1, RIOK3, MYOF, MBNL1, RNASE1, EEF1A1, GRB10, ABTB2, DOCK5, P4HA1, IGF2BP2, SRRM2, CTBP2, ITPRID2, NCOR2, HIVEP2, CD9, ARPC1B, MKI67, BCL2L1,
ENO1, RAPH1, MACF1, ESYT2, VEZT, PGK1, PICALM, MAP4K4, MYO1E, NAB1, FBXO11, TIMP2, ERRFI1, PIP4K2A, OPTN, FTL, SEC31A, GOLGB1, LAMC2, NFAT5, SGMS2, S100A6, SMG1, AKAP9, SDC4

Decreased expression (100):
SMURF1, LAMB3, LMTK2, TXNRD1, TPT1, IGFBP3, DHRS9, CD55, DDX60L, ITGB1, NAMPT, TRRAP, PRSS3, SEMA4B, RRBP1, AHNAK2, GULP1, AK1, SLC20A1, ZMYND8, FAM3C, NDFIP1, ANTXR2, LMO7, PLEC,
PLAUR, F3, TPM4, YWHAZ, RPS21, ARF1, MARCHF6, FUT8, PARP14, PPP2CA, GNAS, ARFGEF2, HSPA5, VPS37B, HYCC2, PTPRN2, ITGA2, RESF1, SAMD9, RHEB, KDM3A, GPCPD1, UPP1, RBM25, TUFT1,
ALDH1A3, INPP4B, HNRNPU, S100A4, LPGAT1, TFPI, TRPC4AP, CEP95, IFI16, HNRNPD, SLC25A13, AGO2, RRAS2, DHX9, SMCHD1, TM4SF1, DDX5, PTK2, APOL2, RBPJ, AP3B1, VCAN, ACSL3, ENTPD4, PPP2R2A,
SLC35A3, GLCCI1, AFF4, ZEB1, APPL2, AMBRA1, ANKRD10, HMGA1, TMCC3, SS18L1, TRA2A, WDR43, ZNF292, ATM, DENND5B, NUB1, EIF4H, EXT1, SACK1A, ARPC1A, GORASP2, NAV3, BMERB1, SCFD2, CFLAR

Set: L-Eflornithine (monohydrochloride)_AsPC-1
L-Eflornithine (monohydrochloride) perturbation in AsPC-1 cell line (Tahoe Therapeutics)
